Experiment: GATA4 KO MOUSE GSE66016 CREEDSID GENE 2656 DOWN
Species: Mus musculus (genes given as human orthologs)
Database: ChEA3 benchmark signatures
Content: genes that go down after a single transcription factor is knocked out, knocked down or overexpressed (GEO study)

Genes (294):
ACTN1, ADORA1, AGRN, AIF1L, AIMP1, AIP, ALAD, ALYREF, ANKRD1, ANTKMT, APRT, ARL6IP1, ASB2, ASNS, ATF4, ATF5, ATP5F1D, ATP5IF1, AXL, BAG1, BGN, BOK, BST2, BTF3, CAPNS1,
CASQ2, CCL7, CCND1, CCND2, CD63, CD82, CDK5RAP3, CDT1, CENPA, CERS2, CETN3, CHAC1, CHCHD1, COA3, COL18A1, COPS9, CRIP2, CSDE1, CSRP3, CSTB, CTNNA1, CYB5B, DDX24, DEGS1, DHRS7C,
DNTTIP1, DUSP3, EEF1A1, EEF1G, EEF2, EHD4, EI24, EIF1, EIF2AK2, EIF2S2, EIF3D, EIF3F, EIF3G, EIF4EBP1, EIF4H, ELOB, EMC6, EMP1, EMP3, ENC1, ERRFI1, ETF1, F2R, FARSB, FBXO6,
FGF21, FKBP1A, FKBP4, FNBP1L, FST, G3BP1, GADD45G, GAL, GAMT, GBP3, GINS4, H2AC12, H2AC13, H2AC15, H2AC20, H2AC7, H2AZ1, H3-3B, H4C1, HACD3, HAT1, HDGF, HIBADH, HIGD2A, HMGA1,
HMGN1, HRC, HSD17B10, IER3IP1, IFI27, IFIT3, IFITM1, IFITM2, IFITM3, IGFBP5, IMP3, IRF4, ISG15, JAGN1, KLHL40, KLHL41, KRTCAP2, LBH, LGALS3, LGALS3BP, LGMN, LSM14A, LSM4, MAF1, MAP4K4,
MAPRE1, MARCKS, MB, MRPL23, MRPL27, MRPL50, MRPS17, MRPS30, MRPS33, MRPS34, MRPS6, MTCH1, MTHFD2, MUSTN1, MX2, NDUFA1, NDUFA6, NDUFA7, NDUFAB1, NDUFS6, NDUFS7, NME1, NOP58, NREP, NSMCE1,
NUDC, NUPR1, ODC1, PCGF5, PDAP1, PDGFA, PDLIM1, PDLIM4, PDPN, PFDN5, PGS1, PHF5A, PHLDA3, PLGRKT, PLPP3, POLR2G, PON2, POPDC3, PPIB, PPP1CA, PPP1R18, PPP2CA, PPP2CB, PRKACB, PRKG2,
PRR13, PSAT1, PSMB4, PTTG1IP, PVALB, RAB28, RAB2A, RABAC1, RANBP1, RASA1, REEP1, REEP5, RPA1, RPL10A, RPL12, RPL18, RPL19, RPL22, RPL23, RPL24, RPL26, RPL27, RPL27A, RPL28, RPL3,
RPL31, RPL32, RPL34, RPL35, RPL36A, RPL36AL, RPL37, RPL39, RPL9, RPLP2, RPS10, RPS11, RPS12, RPS13, RPS14, RPS15, RPS16, RPS19, RPS2, RPS21, RPS25, RPS26, RPS29, RPS3, RPS4X,
RPS5, RPS7, RPS8, RPS9, RSAD2, RSL1D1, RTN2, S100A10, SAE1, SAMD9L, SAP30, SBDS, SCIN, SCT, SCX, SEC11A, SELENOS, SEPTIN11, SERPINF1, SH3BGRL3, SHISA5, SIVA1, SNRPD1, SNRPD2, SNRPD3,
SNX17, SPP1, SRSF2, SSR3, SUMO2, SVBP, TAGLN2, TALDO1, TCAP, THAP11, TIMP1, TMED10, TMEM11, TMEM126A, TMEM147, TMEM160, TMEM184B, TMEM234, TMEM256, TMSB4X, TNNI1, TPM4, TPST2, TRIM8, TSEN34,
TSPO, TUBA1B, UBA52, UBA7, UBE2L3, UQCC2, USE1, USP18, UTP11, VAMP3, VIM, WSB2, XBP1, YWHAB, ZC2HC1A, ZCRB1, ZFYVE21, ZWINT, ZYX
